Set: Bimiralisib_NCI-H23
Species: Homo sapiens
Database: Harmonizome dataset Tahoe Therapeutics Tahoe 100M Perturbation Atlas
Description: Bimiralisib perturbation in NCI-H23 cell line (Tahoe Therapeutics)
Set type: drug perturbation
Association: gene-drug perturbation associations by differential expression of gene following drug perturbation
Measurement: gene expression by RNA-seq

Increased expression (100):
- SEMA3C (semaphorin 3C)
- HERC4 (HECT and RLD domain containing E3 ubiquitin protein ligase 4)
- TXNRD1 (thioredoxin reductase 1)
- ATP1B3 (ATPase Na+/K+ transporting subunit beta 3)
- EIF2AK2 (eukaryotic translation initiation factor 2 alpha kinase 2)
- IFI6 (interferon alpha inducible protein 6)
- IGF1R (insulin like growth factor 1 receptor)
- PDE4D (phosphodiesterase 4D)
- PARP14 (poly(ADP-ribose) polymerase family member 14)
- SNAP25 (synaptosome associated protein 25)
- VCL (vinculin)
- BMP5 (bone morphogenetic protein 5)
- STAT1 (signal transducer and activator of transcription 1)
- RIMS2 (regulating synaptic membrane exocytosis 2)
- SSH2 (slingshot protein phosphatase 2)
- ZSWIM6 (zinc finger SWIM-type containing 6)
- GPRC5A (G protein-coupled receptor class C group 5 member A)
- TFPI2 (tissue factor pathway inhibitor 2)
- PDE10A (phosphodiesterase 10A)
- DSCAM (DS cell adhesion molecule)
- MED13L (mediator complex subunit 13L)
- RPS21 (ribosomal protein S21)
- ELL2 (elongation factor for RNA polymerase II 2)
- CALD1 (caldesmon 1)
- DENND5B (DENN domain containing 5B)
- ADAR (adenosine deaminase RNA specific)
- RPL23 (ribosomal protein L23)
- REL (REL proto-oncogene, NF-kB subunit)
- NFE2L2 (NFE2 like bZIP transcription factor 2)
- BASP1 (brain abundant membrane attached signal protein 1)
- ANKS1B (ankyrin repeat and sterile alpha motif domain containing 1B)
- STAT3 (signal transducer and activator of transcription 3)
- CALM2 (calmodulin 2)
- AEBP2 (AE binding protein 2)
- ZNFX1 (zinc finger NFX1-type containing 1)
- RNF145 (ring finger protein 145)
- AHNAK (AHNAK nucleoprotein)
- BBS9 (Bardet-Biedl syndrome 9)
- MRTFA (myocardin related transcription factor A)
- MACROD2 (mono-ADP ribosylhydrolase 2)
- DST (dystonin)
- KLF6 (KLF transcription factor 6)
- DNAJA1 (DnaJ heat shock protein family (Hsp40) member A1)
- FNDC3B (fibronectin type III domain containing 3B)
- PMEPA1 (prostate transmembrane protein, androgen induced 1)
- NFAT5 (nuclear factor of activated T cells 5)
- SPIDR (scaffold protein involved in DNA repair)
- PDE4B (phosphodiesterase 4B)
- CLIP1 (CAP-Gly domain containing linker protein 1)
- IFIH1 (interferon induced with helicase C domain 1)
- RPLP0 (ribosomal protein lateral stalk subunit P0)
- MAP7 (microtubule associated protein 7)
- TEAD1 (TEA domain transcription factor 1)
- LRP1B (LDL receptor related protein 1B)
- WWOX (WW domain containing oxidoreductase)
- HIVEP2 (HIVEP zinc finger 2)
- ERC1 (ELKS/RAB6-interacting/CAST family member 1)
- TPI1 (triosephosphate isomerase 1)
- MBNL2 (muscleblind like splicing regulator 2)
- RPL11 (ribosomal protein L11)
- KLRD1 (killer cell lectin like receptor D1)
- FOXP1 (forkhead box P1)
- NPM1 (nucleophosmin 1)
- PDLIM5 (PDZ and LIM domain 5)
- PMP22 (peripheral myelin protein 22)
- RPS12 (ribosomal protein S12)
- RPS15 (ribosomal protein S15)
- B2M (beta-2-microglobulin)
- MYPN (myopalladin)
- EIF4G3 (eukaryotic translation initiation factor 4 gamma 3)
- LPP (LIM domain containing preferred translocation partner in lipoma)
- ROBO1 (roundabout guidance receptor 1)
- DSPP (dentin sialophosphoprotein)
- PHF3 (PHD finger protein 3)
- HOMER1 (homer scaffold protein 1)
- DNAH14 (dynein axonemal heavy chain 14)
- IMMP2L (inner mitochondrial membrane peptidase subunit 2)
- MED13 (mediator complex subunit 13)
- ARID1B (AT-rich interaction domain 1B)
- CXADR (CXADR cell adhesion molecule)
- NHS (NHS actin remodeling regulator)
- TENM3 (teneurin transmembrane protein 3)
- RPS8 (ribosomal protein S8)
- PUM1 (pumilio RNA binding family member 1)
- NR4A3 (nuclear receptor subfamily 4 group A member 3)
- STAU1 (staufen double-stranded RNA binding protein 1)
- CEP112 (centrosomal protein 112)
- USP9X (ubiquitin specific peptidase 9 X-linked)
- BPTF (bromodomain PHD finger transcription factor)
- TRIM37 (tripartite motif containing 37)
- RPS25 (ribosomal protein S25)
- FNDC3A (fibronectin type III domain containing 3A)
- TM4SF1 (transmembrane 4 L six family member 1)
- PLCB4 (phospholipase C beta 4)
- CD2AP (CD2 associated protein)
- BMPR2 (bone morphogenetic protein receptor type 2)
- RPS29 (ribosomal protein S29)
- CTNNA1 (catenin alpha 1)
- RPL5 (ribosomal protein L5)
- CHD1 (chromodomain helicase DNA binding protein 1)

Decreased expression (100):
AKAP12, HSP90B1, HSPA5, ERO1A, EGR1, AFF3, THSD4, KCNMA1, ITPR2, SLC2A3, RAD51B, ERRFI1, COPA, SLC4A7, ZCCHC7, KDM2A, TPM3, P4HB, MTHFD1L, HMGA2, MCL1, POTEF, MACF1, HSP90AB1, SCD,
GOLGA4, CCNL1, PDIA3, BBX, ACTN1, AGAP1, BIRC6, LMAN1, RAB7A, SHANK2, POLR2A, NUP58, FMNL2, GFPT1, PTK2, HSPA9, SHB, PHLDA1, EML4, RSF1, LRRFIP1, WSB1, GARS1, EGFR, ARPC2,
PRKCE, RERE, RICTOR, MORF4L2, RBM25, CAMTA1, ITGB1, MCTP1, YBX1, PFN1, WDR45B, RBPJ, PDIA6, PRKRIP1, CHD1L, SMCHD1, KPNB1, ARF4, PKM, PYGL, MMP12, RYR3, SRP54, TPM2, HELZ,
PHIP, SRPK1, NTSR1, ACBD3, TMEM165, STC1, HM13, ASAP1, MON2, NF1, CAMKMT, UBA6, ICAM1, CAPZA1, HYOU1, ZNF292, HDGF, GBE1, NBAS, SF3B1, LUC7L3, MDGA2, CALR, CSDE1, RNMT
